Organism: Homo sapiens
Source: Harmonizome dataset NIBR DRUG-seq U2OS MoA Box Gene Expression Profiles
Set type: drug perturbation
Association: gene-drug perturbation associations by differential expression of gene following drug perturbation
Measurement: gene expression by RNA-seq

Increased expression (306):
MT2A, TIMP1, KISS1, HRNR, ATP6V0B, PLAUR, CD63, CDC20, VGF, RPL37, MT1E, RPLP2, TAGLN, MRPL13, RHOC, UPP1, TGM2, ESM1, TMSB10, TM4SF1, RPL28, SLC3A2, PRR9, HMGA1, C19orf33,
UBALD2, NOP53, RPS15, ID3, CSRP1, NNMT, SERF2, EIF1, KRT17, SDC4, ATF4, KRT18, RPL19, RPL13A, PHC2, BCL2A1, RPL15, GLRX, RANGAP1, ITGB5, CCL3, RACK1, RPL4, RPL18A, NR4A3,
RPL36, KIFC3, RPL8, NR4A1, FAU, FN1, PIM3, SCG5, EIF4EBP1, TNFRSF12A, RPL38, TRIB3, GSTP1, OCIAD2, RPL3, SPRR2D, CTSB, ZYX, CEBPB, UBA52, SSR3, LINC02762, RPS2, FKBP1A, ATP5MC2,
RPS9, CST3, FXYD5, GSTO1, BLOC1S1, CD44, MFAP5, IL18, DUSP5, GPX4, TMBIM6, RPS5, LY6E, WDR45, RPLP1, GRAMD1B, RPL23, SLC1A5, EEF1D, MAP2K3, FOXD1, PXDN, FKBP2, RPS19BP1, CCN2,
RPL14, RSL24D1, GRINA, CIAO2B, INSL4, RPL35, G0S2, MMP9, RHOF, MYL12B, PTTG1, EPHA2, RPL31, RPS28, SMAGP, CATSPER1, PFN1, AADAC, LRP10, ETV4, TPST1, ARPC4-TTLL3, RNF181, ITGA3, IL11,
RPS25, SLC52A2, GOLT1A, GRN, COX6A1, SLAMF9, SPNS1, RPL41, SH3BP5L, RPS27, SH3BGRL3, PFDN5, CD59, C12orf57, ITM2C, UXT, RPS10, PPP1R18, RPL32, MCL1, SSR4, CSNK2B, RNASEH2A, PFDN2, MZT2B,
RPL18, MAFF, A2M, IL24, FOSL1, ANTKMT, HDAC5, NR4A2, SYTL3, MFGE8, SQSTM1, ARPC1B, GCNA, HAGH, RPL29, RELB, CORO2B, AVPI1, MZT2A, EIF3K, RPL7A, DCLK1, ROBO4, SMOX, SESN2,
PPP1R14B, RPS18, EEF1AKMT4, AUP1, BTG1, MAF1, MT1H, KRT15, LRRC8A, YBX3, PYCR1, RFTN1, ABTB1, SLC7A5, CLN6, SPHK1, GUK1, SAA2, RNASE1, RPS11, SLFN5, NLRP3, GPR176, VIM, PPP1R15A,
CLMB, OSBP2, PSMB3, CASP4, TROAP, RPL26, RFNG, RPS16, ANTXR2, CHPF, RPL11, CSNK1E, MAFK, PRCD, ISG20, PCID2, SLC20A1, RNF220, RPS21, RPL12, ARHGAP22, MT1X, DCTD, CD274, RGL2,
MFSD2B, DLGAP4, IER2, NFKB2, COL4A2, RIMKLB, MDGA1, DVL1, OSCAR, MCTP1, CERS2, APRT, ANTXR1, DUSP2, PHB2, KRTAP13-2, SELENOM, RPL30, WDR54, SLC25A6, ERCC1, RPS17, ETV5, EFHD2, IL33R,
LPXN, EMP1, ERGIC3, DUSP12, MMP3, RNASEK, AGPAT2, SLC75A1, DNMBP, CCNB1, ARRDC1, PITPNC1, ACTG1, NEDD4L, NBEAL1, ETHE1, PPIB, FAAP20, SLC25A37, ITPA, GPAA1, ITPRIP, SYNGR2, CD151, CTTN,
RNF145, RPSA, EXTL3, TAGLN3, COX4I1, PRDX5, CLIC1, MYC, MCRIP1, COX7A2L, PLEC, IRAK1, CBARP, RPL27A, CIB1, CACNA2D4, SPOCD1, COX6B1, DYNLRB1, KCNG1, TIMM17B, COL13A1, MIF4GD, KCNH8, YIF1A,
GPR3, ITGA2, GRK6, RPL9, VSTM1, FRMD4A

Decreased expression (199):
TUBB, TMSB4X, DHRS2, TUBA1B, CPA4, TUBB4B, TPM1, EDN2, AP1M2, SCD, PDLIM1, CLPTM1L, REXO2, TUBA3C, RRM2, JPT1, MAGED1, PTMA, HSPB1, LAYN, COL1A1, CYB5A, HSPA1A, PCLAF, KRT80,
TUBB2B, GSTM4, MCM3, BMP4, LMCD1, HNRNPD, TFDP1, CDC6, EEF1A2, SOX4, TYMS, GLS2, PCLO, SDC1, RHOBTB3, SSC4D, CLDN4, CSE1L, TUBA1A, DNAJC5, CRYAB, BEX3, CD70, FEN1, ACKR3,
SMAD6, CNPY4, PARP2, PLCXD1, TMEM37, PGRMC2, GINS2, PDXK, NDUFAF8, HNRNPA2B1, CENPM, CRABP2, MARCKSL1, MCM6, GLIPR2, SRSF2, RNF187, TUBB2A, MYL6, S100A10, TUBA4A, CSDC2, PLCD1, SUMO2, SYNGR3,
GADD45B, HNRNPAB, THY1, HMGCS1, FOXO6, FXYD6-FXYD2, SRSF9, PGRMC1, JUND, TUBA1C, SNAPC1, DDB2, PRDX1, NAA38, RPS27L, MAGED4B, CCDC80, IDH1, FOXS1, TRIM58, KIF20B, SAC3D1, SIVA1, SOAT2, KCNJ3,
CCNE1, GAMT, LOXL4, TUBB6, F2R, CRELD2, TIMM8B, PARD6G, CALM2, SPPL2A, KPNB1, SLC22A17, TGFB2, ID1, GSN, TRIM16, CBX2, TNNT2, MSMO1, LCTL, LAPTM4B, NES, STMN1, SH3BP5, MRPS34,
DPYSL3, ELAVL1, POLA2, C1orf198, KRT75, CCL26, KANK2, MN1, ARL3, HINT3, TRIM5, MCM7, FDXR, SERPINH1, PALLD, DHCR7, ROGDI, MRFAP1, SYNPO, NREP, SAMD11, DCBLD1, NDN, TPI1, MAB21L4,
POLR2E, ANXA8L1, ZNF467, RBM3, WNT11, TGFBI, CXCL14, CYCS, E2F1, SPARC, RIPOR2, EPB41L3, SNRPG, MYH10, GXYLT2, PRAME, PHF12, AMPH, PNMA1, KREMEN2, LAMA5, ARL6IP1, ERG28, GPC1, PGK1,
SNX5, SMIM29, GNAS, FOXRED2, VCP, LMBR1, LRRN1, CRIP2, CCBE1, CLSPN, XRCC6, FASN, TUBG1, SLC12A7, SAFB, ZXDB, CNN3, CALB2, XPO1, MRPS7, NEFL, AHNAK, ZKSCAN2, ATPAF2

Gene list: AD-30-VB23_10uM
Dose=10uM, Rotenone, Apoptosis Inducers;NADH-Ubiquinone Oxidoreductase (Complex I) Inhibitors;Non-Steroidal Antiinflammatory Drugs;Electron Transport Chain Inhibitors;Electron transport chain inhibitor targeting NDUFS1, NOX4, NOX5 (Novartis, 6758)
Link: https://pubchem.ncbi.nlm.nih.gov/compound/6758
